Set: Sirt4 KO mouse GSE56321 sample 49
Species: Mus musculus
Database: Enrichr library Gene Perturbations from GEO
Study: GSE56321
Set type: genes differentially expressed after knockdown, knockout, mutation or overexpression of the named gene
Resource: http://www.ncbi.nlm.nih.gov/geo/

Up-regulated or higher (318):
1200016E24RIK, A1cf, Abcb6, Abcc3, Abcd3, Abcg2, Acaa1b, Acaa2, Acad11, Acadm, Aco1, Acot1, Acot3, Acox1, Acsl1, Acsl5, Adh1, Adipor2, Afm, Agmo, Agt, Agxt2, Ahcy, Ahr, Ak3,
Alad, Alas1, Alb, Aldh1a1, Aldh1l1, Aldh3a2, Aldh5a1, Aldh6a1, Amd1, Ang, Angptl3, Apoe, Apon, Aqp9, Tat, Atosa, AW112010, AY036118, Bag3, BC052688, Bckdhb, Bdh1, Bhlhe40, Bkgd, Blvrb,
C2, Ca3, Cacybp, Cd1d1, Cd81, Cdo1, Cebpa, Cebpb, Cept1, Ces1c, Ces1d, Ces1f, Ces3b, Chordc1, Chpt1, Clec2d, Col18a1, Comt, Creld2, Crot, Ctse, Ctsh, Cxcl1, Cxcl12, Cyb5b,
Cyc1, Cyp1a2, Cyp27a1, Cyp2a12, Cyp2c23, Cyp2c29, Cyp2c38, Cyp2c39, Cyp2c50, Cyp2c54, Cyp2d22, Cyp2d9, Cyp2e1, Cyp3a13, Cyp4a10, Cyp4a14, Cyp7a1, Cyp8b1, Daw1, Dazap2, Dcaf11, Ddi2, Ddx3x, Decr2, Dgat2,
Dnaja1, Dnajb1, Dnajb9, Dpyd, Dstn, Dusp1, Ebpl, Eci2, Eef1a1, Ehhadh, Ei24, Eif4a2, Elovl5, Ephx2, Ero1a, Errfi1, Etfdh, F5, Fads2, Fcgrt, Fga, Fggy, Fitm2, Fmo1, G0s2,
G6pc1, Gcdh, Ghr, Gjb2, Glrx5, Gm13363, Gm2788, Gpt2, Gsta1, Gsta2, Gsta3, Gstt1, Gstt2, Gstz1, Gulo, H2-L, H2bc13, H2bc22, Hacl1, Hadh, Hamp, Hamp2, Hba-a1, Hbb-b1, Herpud1,
Hgfac, Hibadh, Hint2, Hmgcs1, Hmgcs2, Hnf4a, Hopx, Hp, Hpgd, Hsd11b1, Hsd17b11, Hsd3b7, Hsp90aa1, Hsp90ab1, Hsp90b1, Hspa1a, Hspa1b, Hspa5, Hspa8, Hspb8, Hspd1, Hsph1, Hyi, Idh1, Igfbp4,
Inhbe, Inhca, Inmt, Insig1, Irs1, Itih4, Itm2b, Klf15, Klkb1, Kyat3, L2hgdh, Larp1, Lect2, Lipc, Mafb, Man1a, Maob, Gck, MARC2, Marchf6, Mcrip2, Mfsd2a, Mia2, Mmd, Mpzl2,
Msmo1, Mt1, Mt2, Mup7, Nat8f1, Nat8f2, Ndufa13, Ndufa6, Ndufa9, Ndufb5, Nnt, Noct, Npr2, Nr0b2, Nr1i3, Hrg, Nrn1, Oat, Id3, Pank1, Paqr9, Pcbd1, Pcbp1, Pccb, Pebp1,
Pex11a, Pgrmc1, Phlda1, Picalm, Pigr, Pipox, Plg, Plin2, Plpp3, Pm20d1, Pnp, Pnpo, Pon1, Ppara, Ppp1r3b, Ppp1r3c, Ppp2r5a, Prdx6, Proc, Ptp4a1, Rabggtb, Rad51b, Rbm7, Rdh9, Reep6,
Retsat, Rgn, Rnf128, Zfp36, Rpl31-ps12, Rpl35a, Rtn4, Saa4, Sardh, Scarb1, Scarb2, Scd1, Sec16b, Selenop, Sema4g, Serpina6, Slc10a1, Slc16a1, Slc16a12, Slc16a7, Slc17a2, Slc19a2, Slc22a1, Slc25a10, Slc25a13,
Slc27a2, Slc27a5, Slc29a1, Slc38a4, Slc47a1, Slco1a4, Slco1b2, Sord, Spp2, St3gal5, Stbd1, Steap4, Sult1a1, Sult1d1, Sult2a8, Syvn1, Tgoln1, Tgoln2, Tmbim6, Tmt1b, Tnfaip8l1, Trf, Trim25, Tsc22d1, Tsc22d3,
Tsen34, Tspan12, Tst, Ttpa, Ttr, Tvp23b, Ubc, Ugt1a10, Ugt2b34, Ugt3a1, Ugt3a2, Upb1, Vnn1, Vnn3, Yod1, Zfand6, Zfp36l1, Zscan26

Down-regulated or lower (281):
Ctsz, Atf5, Rplp1, Csad, Ccl9, Rps3a1, Degs1l, Kng1, Igfbp2, Slc25a47, Rps5, Aadat, Tmsb4x, Tma7, Pygl, Ambp, C8a, Rpl35, Pfn1, Gls2, Rpl10, C8g, Cyp7b1, Pnpla7, Actb,
Rps27l, Calm2, Rps18-ps6, Rdh7, Asl, Higd1c, Mup10, Slc3a1, Krt18, Gm16409, Gm3150, Sec61b, Hc, Ifitm3, Uba52, Ddt, Nudt7, Ctss, Mup3, Chchd10, Ppp1cb, F9, Saa1, Rpl7, Apoc4,
Egfr, Hnrnpa2b1, Gm6788, Rps26, Rpl27, LOC100044627, Ciao2a, Rps11, Rpl36al, Creb3l3, Slc40a1, Apoc2, Rbp4, Rpl37rt, Mug3-ps, Elovl2, Cd5l, Cps1, Polr2l, Lyz1, Rplp0, Cyp3a11, Rpl18a, Ndufa8, Lrg1,
Pink1, Cpb2, Ldha, Adh5, Slc7a2, Hal, Amy1, Bnip3, Atp5pf, Rpl12, Tstd1, Rps12, C9, Adh4, Clu, Tdo2, Apoa1, Got1, Rps28, Ugdh, Egr1, Uox, Cyp2f2, Myl6, Igfbp1,
Selenbp1, Arg1, Acat3, Pck1, Atp5f1e, C4bp, Cyp17a1, Rarres1, 1200015M12Rik, Ces2a, Rps15, Lcn5, Gm10268, Hsd3b2, Cat, Ndufa2, Ptbp1, Apoa5, Sqstm1, Cope, Saa3, Trir, Cbs, Urah, Gtf2a2,
Acox2, Lcn2, Fgb, Orm2, Cfi, Rpl39-ps1, Commd3, Fetub, Rps20, Furin, Rplp2, Rpl23a, C8b, Hsd17b6, Mrpl20, Ugt2b5, Ftl2-ps, Hsd3b5, C6, Psmc4, Nars1, Fgg, Ubxn1, Apob, Rps6-ps4,
Serp1, Rps27a, Rnase4, Cyp2a5, Atp5mk, Gm6402, Hmgn1, S100a1, Evi5, Rpl32, Timm23, Ppa1, Glyat, Rpl34, Orm1, Gm5805, Mup5, LOC100503721, Rpl10a, Gm10269, Uqcrh, Rpl7a, Naca, Rps24, Rpl3,
Leap2, Ftcd, Gclm, Gstp1, Akr1c14, Ephx1, Pglyrp2, Cp, Ugt2b35, Cth, Ndufb6, Rps29, Ugt2b36, Scp2, Glud1, Tmt1a, Stard10, Ppib, Rpl17, Bhmt, Sephs2, Hax1, Prdx1, Rpl24, Hpx,
Cyp2b10, Slc2a2, Psmb7, Hagh, Cyp2d26, GM19831, Ndufb11, Nme2, Gm12191, Rpl9, Serpina1b, Iigp1, Osgin1, Plcxd2, Malat1, Dnase2a, GM3601, Rpl4, Cyp3a25, Pltp, Gm10335, Ahsg, Igkv6-23, Insig2, Serpina3k,
Cfh, Pdcd4, Ugt2b1, Rpl28, Tpi1, Rpl13, Mup4, Serpina1a, Ndufa1, Apom, Grn, Fgf21, Etnppl, Dnajc12, Lgals9, Asns, Rps16-ps2, Morf4l1-ps1, Saa2, Serpina3m, Cox5a, Cox7a2, Aox3, Rpl15, Rps7,
Rabggta, Rpl27a, Rpl13a, Rps6-ps2, Rpl11, Sec61g, Lyz2, Rps8, Igf1, Rps27rt, Ass1, Apoa4, Actg1, Gclc, Rpl14, Rpl23, Trap1, Depp1, Apcs, LOC630855, Cox6a1, Ftl1, 3000002C10Rik, Cd74, C1rb,
Mat1a, Tkfc, Gm10709, Tmem176b, Dcn, Vdac3
